# EPN1

Organism: Homo sapiens
Source: CM4AI KOLF21J CRISPRi Gene Perturbation Atlas, Harmonizome

Up-regulated genes (282):
ABCA8, ABCA9, ABO, ACP5, ADAP2, ADRA2A, ADRB2, ALDOB, ALOX15B, ANKRD55, ANKS3, ANXA1, AP5S1, APELA, APLF, APOA1, APOA2, APOB, APOBEC4, AREG, ARHGAP15, ARMH2, ASB12, ASB5, ASCL2,
ATAD3C, B3GNT8, BEAN1, BNIP5, BRF1, C11orf97, C1orf53, C20orf204, C2CD4D, C9, CABYR, CACNG3, CALHM5, CALML5, CAPN15, CASQ1, CATIP, CCDC154, CCDC17, CCDC195, CCDC42, CCK, CD14, CD300E, CDC42EP5,
CDKN2A, CEACAM16, CEMP1, CER1, CFAP65, CFAP97D1, CHGB, CHRFAM7A, CHRNA10, CHRNA6, CIMIP6, CKAP2, CLEC12A, CLEC17A, COL20A1, COXFA4L3, CPLX4, CSAG1, CTF1, CXCL5, CXCR4, CYP27B1, DAND5, DDTL, DHRS11,
DLX3, DNAAF1, DNAI1, DNAI2, DPEP2, DPP8, DPY30, DSC1, DSG3, DTD2, DVL1, DYDC1, EEIG2, EFCAB12, ERI3, FAM110D, FAM174B, FAM219A, FGF7, FGL2, FIS1, FKBP11, FOXL2NB, GARIN6, GATA6,
GATC, GCH1, GCOM1, GDA, GGT7, GLIPR2, GLRA2, GLRX, GOLGA8R, GPR87, GREP1, GRIA2, GUCA1C, H2BK1, HEYL, HLA-DQA1, HLCS, HLTF, HTR3C, IFITM1, IGFBP7, IGFL3, IL12B, IL15, IL17REL,
IL4, INAFM1, IRX3, IRX6, ITGAD, ITGB1, ITIH6, ITPKA, JAK3, JHY, KAZALD1, KIF4B, KLHDC10, KSR1, L3MBTL1, LAMB4, LCN1, LKAAEAR1, LMOD3, LOC124900192, LOC124909439, LRIT3, LURAP1L, LY6G6D, LYNX1,
MAG, MAGEA12, MCM3, METTL21C, MGP, MIA, MMRN1, MPL, MRPS33, MYLK4, MYO7A, MYOG, NANOS2, NICOL1, NKIRAS1, NLRP14, NOS3, NPPA, NPPB, NTF4, NUTM2F, OLFM4, OR51M1, OR5B12, OR6F1,
OR6J1, OTOF, OVOL1, P2RY8, PADI4, PAIP1, PAQR8, PAX7, PCDHB7, PDE6C, PDILT, PFN4, PI15, PIGG, PITPNM3, PLIN3, POTEJ, PPP1R3C, PPP1R3G, PRSS21, PTGER2, PTGER4, PTGIR, PTHLH, RABGGTA,
RAD51AP2, RAP2A, RASGRF2, RAX, RGPD4, RGR, RHAG, RIBC2, RIPOR1, RLN3, RND1, RPA4, RTBDN, RTP3, S100G, SCGN, SCN1A, SCN3B, SEMA6D, SERPINA12, SF1, SHC2, SHCBP1L, SHKBP1, SIK2,
SLC25A41, SLC35B2, SLC39A10, SLC44A5, SLC45A2, SPDEF, SPINK1, SPINK4, SPTBN2, SQOR, STRIT1, SUPT20HL1, SYTL4, TADA2B, TAF2, TAS2R7, TBATA, TENT4A, TEX29, TFEC, TMEM132E, TMEM176B, TMEM191B, TMEM220, TMEM39B,
TMEM70, TMEM95, TNR, TNS4, TPPP2, TRAF2, TRAF6, TRPM8, TSHZ1, TSPAN1, TSPAN8, TTC9B, TVP23B, TXNRD1, TXNRD3, TYROBP, UCN, UCP1, UGT2B4, ULK3, UPK3A, URAD, USP6NL, UTS2R, WDR24,
WDR26, WDR38, WNT9B, ZC3H14, ZFAND5, ZNF575, ZSCAN10
